# CPC010 PC3 6H-homoharringtonine-10.0

Organism: Homo sapiens
Source: Enrichr library LINCS L1000 Chem Pert
Set type: genes differentially expressed after treatment with a drug or compound
Resource: https://clue.io/

Up-regulated or higher (206):
CCDC59, DKK3, HNRNPH3, C11orf71, COPZ2, UBE2C, ATF1, BAP1, JPT2, DNAAF2, EPB41L2, BAHCC1, IL13RA1, ELF5, AASS, AQP8, ASMT, CARMIL1, BIN2, SMYD3, EIF1AX, H2BC8, IL1R1, NPM1, EMC7,
CCND2, DDAH1, NABP1, H2BC4, ACTL8, OGFRL1, GZMA, CERS4, CLDN7, SHB, SMC1A, CACNG5, DLEC1, HS2ST1, CXCR4, PRCP, TRIB3, SORBS3, NOX4, AOX1, EHD1, CENPS, ERAP1, CASP6, NPHP4,
GTF2E2, PCK2, FRY, CELF3, CCL5, ARMC1, SYK, PTPRF, CCL25, ITPR1, P4HA2, HEMK1, CEP104, PKP3, ACTL7B, ATP2C1, THEMIS2, PWP1, CAPN10, DGCR11, FAM174C, UBQLN2, GRM5, EN1, ABCF2,
PNP, CDKN1C, TMEM97, ADAM11, DYSF, EHMT1, P4HTM, AK2, RAC2, RAD50, BTN2A2, LAP3, NPR2, APBB2, FAIM, LRPAP1, UTP14A, EDA, ATP5F1D, ABCA6, IFNA2, H4C4, C1orf116, NEDD4L, AURKA,
CGGBP1, RBM10, NOS3, EZH2, CCR9, OGFOD1, CHD8, CLN8, GNAT1, ETV2, BAMBI, ABCA5, HDAC6, COL2A1, PGM5, CA4, FOXC2, CFH, FAM149B1, BIN1, ARHGAP35, LEPR, UGCG, SMNDC1, ADCYAP1,
DSTN, ARHGAP33, AP2S1, DHRS7, ALDH7A1, ODR4, KLHDC8A, HOMER2, CALM1, ALDH18A1, PHKB, LOXL3, ITGA5, GPR107, ANGPTL2, PAGR1, KIF20A, TMCO1, CENPF, SZRD1, ARHGEF17, ATP2B1, EI24, DUSP5, GGA2,
AKAP8L, EIF4EBP2, AQP1, GABRB3, CYSLTR2, ATXN10, CRYGB, CD4, FBXL12, INKA2, REG1CP, ATP2B3, ARID5B, APOE, RAMP2, CRYGC, DYRK2, PTPN1, ATP11A, HNF4G, PAX8, ATP1A1, TAF1A, BCL7C, FBLN1,
SPACA9, AMDHD2, TSKU, HNRNPAB, PSMD9, LAMA2, QKI, CSNK1G1, ITGA6, ITGB3BP, FGF6, NR1H2, DPM2, CCKBR, SPAG7, FZD3, CNOT4, GOLGA2, CYP4A11, GIN1, RASL12, RASA1, IFNGR1, CRYGA, ESR1,
TMEM106C, AKR1B1, CACNG4, GABRA2, ATXN2L, GYPA

Down-regulated or lower (86):
EFNB1, NKAPD1, MELK, STAT5B, CD163, ASB8, ELP4, PAPPA2, TCF3, AHNAK, CD8A, COLGALT2, CNPPD1, JMJD7, GTF2H3, PMM2, XK, TNFAIP8, VCAN, LHX2, ARL3, ASB4, GJB5, LMF2, DOC2B,
RETREG2, HLTF, CYB561D2, ZNF451, DYRK1B, CLCN4, GPX1, DNAJB1, AMPD3, PDLIM1, GABRR2, STEAP1B, GRID2, ATP8B2, FRS2, GNAS, EID1, BCKDHB, TMEM258, RPL39L, ASS1, CD86, C2orf68, EED, COL18A1,
ERAL1, IL17RC, HEBP1, COX7C, IGSF3, PHC1, CLASP2, DTNB, CR2, IDUA, CRISP3, PLPP1, TRIM2, DBR1, FASTKD1, ELK4, BIRC2, HSPH1, HLF, CLEC16A, SINHCAF, HNRNPH2, SBSPON, BABAM2, HMGN5,
WDTC1, EVA1B, FAM135A, ASRGL1, CHEK2, CRK, STAT3, DSP, KDR, HOXD11, CALCRL
